# LJP006 A549 24H-WZ-4-145-0.37

Organism: Homo sapiens
Source: Enrichr library LINCS L1000 Chem Pert
Set type: genes differentially expressed after treatment with a drug or compound
Resource: https://clue.io/

Up-regulated or higher (63):
HTATIP2, MFAP2, CAT, DEPP1, PRSS21, AMACR, TST, TPD52L1, MAF, RNF24, TGFBR3, RNASE2, TRAPPC6A, MYH10, EGFR, PPIC, LIMCH1, PLEKHA5, SERPINI1, SFTPB, ADAMTS1, MAOA, SPINK2, EMX2, PAPSS2,
CX3CR1, DST, CES1, MID1, MSRB2, SCPEP1, EXPH5, TSKU, FLRT3, IGFBP7, KRT14, FOLH1, TUSC3, CAMK2N1, VAT1, TNFSF10, EFNA1, FBLN1, CD36, HOXA5, ADRB2, SPON2, TP53, ALDOC, SFTPC,
CST1, P3H2, GDE1, NXN, CDKN1C, CITED2, MAP7, SFTPD, KCNN2, ORAI3, SFTPA2, GRN, KRT17

Down-regulated or lower (56):
ALB, ANPEP, CD69, CENPA, CHI3L1, CKLF, CKS2, COL6A1, COL6A3, CXCL12, CXCL8, CYCS, DHRS2, DPYSL3, DUSP1, DUSP2, EGR2, EGR3, FOS, FOSL1, G0S2, GLIPR1, GRWD1, IGFBP5, IL1R2,
IL6ST, KCNMA1, LY75, LY96, LYZ, MAD2L1, MFAP5, MMP3, MUC16, MUC4, MYH11, NPY1R, NTRK2, ORM1, PBK, PNMA1, PRKCA, PRSS3, RAB20, RGS4, RPA3, S100P, SDC2, SLC38A1, SPARC,
SPINK1, SULF1, SUN1, TMEM70, TNC, VTCN1
